Organism: Homo sapiens
Source: Enrichr library Table Mining of CRISPR Studies
Set type: hits from tables of published CRISPR screens

Genes (11):
MAD1L1, TENM4, ADCY2, CACNA1C, LMAN2L, ZNF804A, ERBB2, DDN, TRANK1, ANK3, SYNE1

Set: Bda hits gwas, PMC5755726 (Table1)
Study: PMC5755726
